disopyramide-7035
Homo sapiens, Harmonizome dataset CMAP Signatures of Differentially Expressed Genes for Small Molecules

Set type: small molecule perturbation
Association: gene-small molecule associations by differential expression of gene following small molecule perturbation
Measurement: gene expression by microarray

Increased expression (99):
- ARVCF (ARVCF delta catenin family member)
- DNAH17 (dynein axonemal heavy chain 17)
- CDK16 (cyclin dependent kinase 16)
- PKNOX1 (PBX/knotted 1 homeobox 1)
- ELOVL5 (ELOVL fatty acid elongase 5)
- ALOX15 (arachidonate 15-lipoxygenase)
- MCM3AP (minichromosome maintenance complex component 3 associated protein)
- CD209 (CD209 molecule)
- IL17RA (interleukin 17 receptor A)
- TCF3 (transcription factor 3)
- SUPT6H (SPT6 homolog, histone chaperone and transcription elongation factor)
- CELSR3 (cadherin EGF LAG seven-pass G-type receptor 3)
- MRPS12 (mitochondrial ribosomal protein S12)
- TBC1D13 (TBC1 domain family member 13)
- PCSK7 (proprotein convertase subtilisin/kexin type 7)
- STRN4 (striatin 4)
- IFT54 (intraflagellar transport 54)
- ALDH4A1 (aldehyde dehydrogenase 4 family member A1)
- LAMA3 (laminin subunit alpha 3)
- HLA-DMA (major histocompatibility complex, class II, DM alpha)
- PLCB3 (phospholipase C beta 3)
- LSM4 (LSM4 homolog, U6 small nuclear RNA and mRNA degradation associated)
- MUC1 (mucin 1, cell surface associated)
- BAHCC1 (BAH domain and coiled-coil containing 1)
- FZD7 (frizzled class receptor 7)
- ZNF282 (zinc finger protein 282)
- SLC6A8 (solute carrier family 6 member 8)
- ATF5 (activating transcription factor 5)
- SLC38A7 (solute carrier family 38 member 7)
- ZNF710 (zinc finger protein 710)
- ATOSB (atos homolog B)
- LDB1 (LIM domain binding 1)
- INHBA (inhibin subunit beta A)
- CCDC9 (coiled-coil domain containing 9)
- CKMT2 (creatine kinase, mitochondrial 2)
- BIN1 (bridging integrator 1)
- GNA11 (G protein subunit alpha 11)
- PPP3R1 (protein phosphatase 3 regulatory subunit B, alpha)
- GAS7 (growth arrest specific 7)
- HSPA1L (heat shock protein family A (Hsp70) member 1 like)
- CENPT (centromere protein T)
- CHD3 (chromodomain helicase DNA binding protein 3)
- FBXO46 (F-box protein 46)
- KIAA0513 (KIAA0513)
- HSF1 (heat shock transcription factor 1)
- DAPK2 (death associated protein kinase 2)
- ENO2 (enolase 2)
- CBX4 (chromobox 4)
- GGT1 (gamma-glutamyltransferase 1)
- CUL7 (cullin 7)
- C22orf46P (chromosome 22 open reading frame 46, pseudogene)
- KHSRP (KH-type splicing regulatory protein)
- HCG4 (HLA complex group 4)
- PSG1 (pregnancy specific beta-1-glycoprotein 1)
- PRRC2A (proline rich coiled-coil 2A)
- ZNF821 (zinc finger protein 821)
- SHOX2 (SHOX homeobox 2)
- EPS8L1 (EPS8 signaling adaptor L1)
- CACNB1 (calcium voltage-gated channel auxiliary subunit beta 1)
- FGF6 (fibroblast growth factor 6)
- CNR2 (cannabinoid receptor 2)
- UCP3 (uncoupling protein 3)
- RBM5 (RNA binding motif protein 5)
- JUN (Jun proto-oncogene, AP-1 transcription factor subunit)
- CTDNEP1 (CTD nuclear envelope phosphatase 1)
- PTCRA (pre T cell antigen receptor alpha)
- ARTN (artemin)
- GGA3 (golgi associated, gamma adaptin ear containing, ARF binding protein 3)
- MBD3 (methyl-CpG binding domain protein 3)
- BRD4 (bromodomain containing 4)
- RRBP1 (ribosome binding protein 1)
- KIF3C (kinesin family member 3C)
- UNC119 (unc-119 lipid binding chaperone)
- MYL4 (myosin light chain 4)
- SRRM2 (serine/arginine repetitive matrix 2)
- DTNA (dystrobrevin alpha)
- LOC644450
- GPATCH2L (G-patch domain containing 2 like)
- PPM1F (protein phosphatase, Mg2+/Mn2+ dependent 1F)
- GPR15 (G protein-coupled receptor 15)
- PELP1 (proline, glutamate and leucine rich protein 1)
- LRP6 (LDL receptor related protein 6)
- FBXO42 (F-box protein 42)
- ANKZF1 (ankyrin repeat and zinc finger peptidyl tRNA hydrolase 1)
- DPY19L1 (dpy-19 like C-mannosyltransferase 1)
- SRC (SRC proto-oncogene, non-receptor tyrosine kinase)
- PATJ (PATJ crumbs cell polarity complex component)
- PAOX (polyamine oxidase)
- GADD45G (growth arrest and DNA damage inducible gamma)
- PDAP1 (PDGFA associated protein 1)
- NDE1 (nudE neurodevelopment protein 1)
- FANCA (FA complementation group A)
- CCND2 (cyclin D2)
- NDST2 (N-deacetylase and N-sulfotransferase 2)
- MXD4 (MAX dimerization protein 4)
- SMARCC2 (SWI/SNF related BAF chromatin remodeling complex subunit C2)
- NALF2 (NALCN channel auxiliary factor 2)
- SOX4 (SRY-box transcription factor 4)
- TRAF3 (TNF receptor associated factor 3)

Decreased expression (98):
- ABHD17B (abhydrolase domain containing 17B, depalmitoylase)
- ACSS3 (acyl-CoA synthetase short chain family member 3)
- ADAM15 (ADAM metallopeptidase domain 15)
- ATAD5 (ATPase family AAA domain containing 5)
- ATP8B2 (ATPase phospholipid transporting 8B2)
- BCAS4 (breast carcinoma amplified sequence 4)
- BRIP1 (BRCA1 interacting DNA helicase 1)
- BTBD3 (BTB domain containing 3)
- C3orf52 (chromosome 3 open reading frame 52)
- C5 (complement C5)
- CAPG (capping actin protein, gelsolin like)
- CLDND1 (claudin domain containing 1)
- CTC1 (CST telomere replication complex component 1)
- CWF19L1 (CWF19 like cell cycle control factor 1)
- CYP2J2 (cytochrome P450 family 2 subfamily J member 2)
- DDA1 (DET1 and DDB1 associated 1)
- DHX35 (DEAH-box helicase 35)
- DHX8 (DEAH-box helicase 8)
- DNAJB4 (DnaJ heat shock protein family (Hsp40) member B4)
- DYNC2H1 (dynein cytoplasmic 2 heavy chain 1)
- EFNA3 (ephrin A3)
- EIF2S3 (eukaryotic translation initiation factor 2 subunit gamma)
- EXOC5 (exocyst complex component 5)
- FAM222B (family with sequence similarity 222 member B)
- FKBP5 (FKBP prolyl isomerase 5)
- GABPA (GA binding protein transcription factor subunit alpha)
- GALK1 (galactokinase 1)
- GDAP1 (ganglioside induced differentiation associated protein 1)
- GDAP2 (ganglioside induced differentiation associated protein 2)
- GNA13 (G protein subunit alpha 13)
- GNB1L (G protein subunit beta 1 like)
- GTF2I (general transcription factor IIi)
- GUF1 (GTP binding elongation factor GUF1)
- ITPRID2 (ITPR interacting domain containing 2)
- KCTD20 (potassium channel tetramerization domain containing 20)
- KMT5A (lysine methyltransferase 5A)
- LINS1 (lines homolog 1)
- LRRC20 (leucine rich repeat containing 20)
- MAPK12 (mitogen-activated protein kinase 12)
- MBIP (MAP3K12 binding inhibitory protein 1)
- MEX3C (mex-3 RNA binding family member C)
- MINDY3 (MINDY lysine 48 deubiquitinase 3)
- MMP9 (matrix metallopeptidase 9)
- MORC3 (MORC family CW-type zinc finger 3)
- MRNIP (MRN complex interacting protein)
- MYO1E (myosin IE)
- NCSTN (nicastrin)
- NMRK1 (nicotinamide riboside kinase 1)
- NPY1R (neuropeptide Y receptor Y1)
- NR1D2 (nuclear receptor subfamily 1 group D member 2)
- NUS1P3 (NUS1 pseudogene 3)
- ORC1 (origin recognition complex subunit 1)
- PALS2 (protein associated with LIN7 2, MAGUK p55 family member)
- PARD6B (par-6 family cell polarity regulator beta)
- PBLD (phenazine biosynthesis like protein domain containing)
- PCDHA6 (protocadherin alpha 6)
- PCNX4 (pecanex 4)
- PIP5K1C (phosphatidylinositol-4-phosphate 5-kinase type 1 gamma)
- POLR2J2 (RNA polymerase II subunit J2)
- PPT2 (palmitoyl-protein thioesterase 2)
- PRRG1 (proline rich and Gla domain 1)
- PSMC3 (proteasome 26S subunit, ATPase 3)
- RAB23 (RAB23, member RAS oncogene family)
- RAB33B (RAB33B, member RAS oncogene family)
- RAB4B (RAB4B, member RAS oncogene family)
- RAC3 (Rac family small GTPase 3)
- RASSF1 (Ras association domain family member 1)
- RIPK1 (receptor interacting serine/threonine kinase 1)
- SAMHD1 (SAM and HD domain containing deoxynucleoside triphosphate triphosphohydrolase 1)
- SCUBE2 (signal peptide, CUB domain and EGF like domain containing 2)
- SGPP1 (sphingosine-1-phosphate phosphatase 1)
- SH3GLB2 (SH3 domain containing GRB2 like, endophilin B2)
- SIRAL2 (SIR2 antiphage like 2)
- SLC12A8 (solute carrier family 12 member 8)
- SLC6A14 (solute carrier family 6 member 14)
- SNAPC2 (small nuclear RNA activating complex polypeptide 2)
- SUPT3H (SPT3 homolog, SAGA and STAGA complex component)
- SUV39H2 (SUV39H2 histone lysine methyltransferase)
- SYBU (syntabulin)
- SYNJ2BP (synaptojanin 2 binding protein)
- SYTL2 (synaptotagmin like 2)
- TAF13 (TATA-box binding protein associated factor 13)
- TDRD1 (tudor domain containing 1)
- TMEM230 (transmembrane protein 230)
- TRIM25 (tripartite motif containing 25)
- TRIP10 (thyroid hormone receptor interactor 10)
- TRPC4AP (transient receptor potential cation channel subfamily C member 4 associated protein)
- TSSC4 (tumor suppressing subtransferable candidate 4)
- ULBP2 (UL16 binding protein 2)
- USP5 (ubiquitin specific peptidase 5)
- VGF (VGF nerve growth factor inducible)
- WRN (WRN RecQ like helicase)
- YEATS2 (YEATS domain containing 2)
- YIPF5 (Yip1 domain family member 5)
- ZCWPW1 (zinc finger CW-type and PWWP domain containing 1)
- ZNF184 (zinc finger protein 184)
- ZNF254 (zinc finger protein 254)
- ZNF675 (zinc finger protein 675)
